BRD-K02708799_GSK-1059615_PC3_24_h_1.11_um
Homo sapiens, Harmonizome dataset LINCS L1000 CMAP Signatures of Differentially Expressed Genes for Small Molecules

Set type: small molecule perturbation
Association: gene-small molecule associations by differential expression of gene following small molecule perturbation
Measurement: gene expression by L1000 assay

Increased expression (329):
1060P11.3 ACKR3 ADAM28 ADD3 ADGRG6 AGR2 ALCAM ALDH1A1 ALDH6A1 AMIGO2 AMOTL2 ANGPT1 ANK3 APLP2 AQP1 AREG ASNS ATP9A BASP1 BCAM BCL6 BEX4 BHLHE41 BLTP1 BRD8
BTN3A3 C1orf54 C1RL CALCOCO1 CAMK2N1 CCDC92 CCN1 CCN2 CCNG2 CCPG1 CD163 CD55 CD59 CDH11 CDK19 CDK5RAP3 CDKN1B CDKN1C CDKN2C CEACAM5 CEACAM6 CFB CHAC1 CHRDL1 CLDN8
CLIC5 COL11A1 COL4A1 COL4A2 COPB1 CPS1 CRABP1 CREBL2 CRIM1 CSGALNACT1 CTH CTSA CTTN CXCL12 CYB561 CYP1B1 DAB2 DDAH1 DDOST DEPP1 DHRS3 DIPK1A DKK1 DNAJC12 DNAJC6
DOCK4 DSE DST DUSP4 DYNLT3 ECM1 EHD2 EHD3 EIF2AK2 EIF4A2 ENPP2 ENSA ERBB2 ERGIC3 EXOSC4 FBLN1 FCGBP FEZ1 FEZ2 FLRT2 FN1 FOLR1 FOXO4 FRZB FZD5
FZD7 GAA GABARAPL1 GABRP GADD45B GALC GALNT7 GANAB GAS1 GAS6 GATA3 GCC2 GNG11 GOLGB1 GOLPH3L GRN GRWD1 GSN H2AC6 H2BC5 HBP1 HDAC6 HDLBP HES1 HEY1
HLA-B HLA-DQA1 HLA-E HLA-F HLA-G HMGCS2 HNMT HOXA10 HOXA5 HSD17B11 HSP90B1 HSPG2 HTATIP2 ID1 ID2 IDUA IFI27 IFI6 IFITM1 IGBP1 IGF1R IGFBP1 IGFBP4 IGFBP7 INHBA
INSR IRF9 IRS2 ISG15 ITGAV ITGB5 IVNS1ABP JAG1 JMJD1C KAT6B KLF9 KRT18 KRT19 KRT7 KRT8 KYNU LAMA3 LAMB2 LBH LDLRAP1 LDOC1 LEPR LGALS3BP LGR4 LOX
LPIN2 LRBA LRP10 LRRN3 LTA4H LXN LY75 MAFF MAN1C1 MAN2A1 MAN2B1 MAP2K5 MAP3K5 MAP7 MARCHF8 MARCKS MGP MKRN1 MLLT3 MLPH MMP11 MT1F MTMR11 MTUS1 MXRA5
N4BP2L2 NBR1 NELL2 NET1 NID2 NISCH NOP53 NR1D2 NR1H2 NR4A2 NTS OGT OLFML3 OPTN OSBPL10 P4HTM PAN2 PAPSS1 PAPSS2 PBX1 PBXIP1 PCOLCE PDCD4 PDE10A PDE4DIP
PDGFC PDGFD PDLIM5 PEG10 PF4 PHF1 PIGT PIK3IP1 PLCB4 PLEKHA5 PLPP3 PLSCR4 PLXNB2 PNRC1 PODXL POLD4 PPARG PPBP PROS1 PRSS23 PRUNE2 PSAP PTN PTP4A1 RAB13
RABAC1 RAPGEF2 RARRES1 RASA1 RBKS RBM47 RBP4 RBPJ RCN1 RETREG2 RHOBTB3 RND3 ROBO1 S100P SAT1 SDC4 SEC14L1 SEC31A SEL1L SEL1L3 SELENBP1 SELENOP SEMA4C SERINC3 SERPINA3
SFRP1 SGK1 SKAP2 SLC1A1 SLC1A3 SLC2A10 SLC38A2 SLC4A4 SNHG32 SPATA20 SPINT1 SRSF5 ST6GAL1 ST6GALNAC2 STON1 STXBP2 SYBU SYF2 TAPBP TBC1D8 TCFL5 TFF1 TFPI TGM2 THBS1
TIMP3 TIPARP TM4SF1 TM9SF2 TMEM59 TMT1A TNFRSF21 TNFSF10 TNS3 TPBG TPP1 TRAM1 TSC22D1 TSPAN13 TWIST1 TXNIP UBA7 USP9X VEGFC VNN1 WDR45 WIPI1 WNK1 XIST XYLT1
YIPF3 YPEL5 ZNF264 ZNF331

Decreased expression (251):
ACYP1 ADM AEBP1 AGPAT5 AK2 AK4 ALDH3A2 ALDOA ARF6 ATAD2 BARD1 BAZ1A BHLHE40 BNIP3 BPHL BTG3 BZW2 C1QBP C6orf62 C7 CACYBP CALML3 CALML5 CARHSP1 CASP7
CAV2 CCDC86 CCNE2 CD200 CD320 CDC25A CDC6 CDK1 CDK4 CEBPG CENPU CHI3L2 CHORDC1 CKS2 COPS3 CORO1A COX11 CPA3 CRCT1 CSRP2 CSTA CX3CR1 CXCL14 CXCL8 CXCL9
CYCS CYP4B1 DBI DDIT4 DEGS1 DES DHCR7 DPT DSCC1 DTL EBP EIF4G1 EIF5A ELOVL6 EMP2 ENO1 EPN2 EZH2 FABP5 FADS1 FAM162A FAR2 FASN FEN1 FMO1
FOSL1 FXYD6 GBP1 GGCT GINS1 GINS2 GLRX2 GPI GPM6B GPR88 GSTA4 GTF3A GYG1 H2AX H4C3 HBB HCAR3 HILPDA HK2 HMGB1 HMOX2 HOPX HPRT1 HSPA14 HSPB8
HSPD1 HSPE1 HSPH1 IDH2 IFITM3 IFRD2 IGFBP5 IL1R2 IMPA2 INSIG1 IQGAP1 ITGB1BP1 JPT1 KCTD12 KLF4 KLK11 KRT14 KRT15 KRT5 KRT6B LMNB1 LMO4 LRRC15 LSM4 LTF
LYZ MAGEA12 MAPKAPK3 MATN2 MCM10 MCM2 MCM3 MCM4 MCM6 ME2 MELK MICU2 MKKS MLLT11 MMP1 MMP12 MPZL2 MREG MRPL12 MRPL57 MTERF3 MYBL1 MYBL2 MYCBP NDUFA8
NDUFAB1 NOP56 NRN1 NSD2 ODC1 P4HA2 PAICS PARP2 PCLAF PCNA PDSS1 PFKP PGC PGK1 PHLDA2 PIK3R1 PKM PLAC8 PLAGL1 PLEKHJ1 PLN PLOD2 PMP22 POLE2 POLE3
POLR2I PPP2R5E PRIM1 PRPF4 PSMB2 PSMD12 PSMG1 PSPH RAB38 RAD51AP1 RFC2 RFC3 RGS1 RGS2 RNF138 RRAGD RRM2 RRS1 S100A2 S100A7 S100A8 S100A9 SCARB1 SCD SERPINE2
SESN1 SFN SFTPB SHB SHC1 SHMT1 SKP2 SLC16A3 SLN SMAD1 SNRNP25 SNRPB SNX10 SPINK5 SPON1 SPP1 SPRR1A SPRR1B SPRR2B SRM SSBP1 STEAP1 STMN1 SUV39H1 TAGLN2
TCF4 TFAP2C TFDP1 TFRC TMEM70 TMEM97 TNNC1 TPSAB1 TPSB2 TRIP13 TUBB2A TXN TYMS TYRP1 UCHL1 UGCG UNG USP13 USP14 VAV3 VBP1 VDAC1 VDAC3 VGLL4 VRK1
ZMYM2
